Gene set: estradiol homo sapiens gpl96 gse1045 chdir
Species: Homo sapiens
Database: Enrichr library Drug Perturbations from GEO 2014
Study: GSE1045
Set type: genes differentially expressed after treatment with a drug or compound
Resource: http://www.ncbi.nlm.nih.gov/geo/

Up-regulated or higher (81):
- ATP5MC3 (ATP synthase membrane subunit c locus 3)
- CLTC (clathrin heavy chain)
- XAGE1B (X antigen family member 1B)
- RPL39 (ribosomal protein L39)
- SERP1 (stress associated endoplasmic reticulum protein 1)
- EEF1A1P9 (eukaryotic translation elongation factor 1 alpha 1 pseudogene 9)
- EIF5 (eukaryotic translation initiation factor 5)
- RPLP0 (ribosomal protein lateral stalk subunit P0)
- MOB1A (MOB kinase activator 1A)
- RPS27 (ribosomal protein S27)
- SLC20A1 (solute carrier family 20 member 1)
- PTPN11 (protein tyrosine phosphatase non-receptor type 11)
- YBX1 (Y-box binding protein 1)
- ARPC2 (actin related protein 2/3 complex subunit 2)
- KPNB1 (karyopherin subunit beta 1)
- NPM1 (nucleophosmin 1)
- CLTA (clathrin light chain A)
- TCEAL1 (transcription elongation factor A like 1)
- RPL13AP5 (ribosomal protein L13a pseudogene 5)
- ZFR (zinc finger RNA binding protein)
- RPL12 (ribosomal protein L12)
- COXFA4 (cytochrome c oxidase associated subunit FA4)
- ITM2B (integral membrane protein 2B)
- RPS20 (ribosomal protein S20)
- MYC (MYC proto-oncogene, bHLH transcription factor)
- SPTBN1 (spectrin beta, non-erythrocytic 1)
- RPS24 (ribosomal protein S24)
- U2AF1 (U2 small nuclear RNA auxiliary factor 1)
- TMED9 (transmembrane p24 trafficking protein 9)
- PTBP1 (polypyrimidine tract binding protein 1)
- RPL36AP52 (RPL36A pseudogene 52)
- ANXA2 (annexin A2)
- YY1 (YY1 transcription factor)
- PRDX1 (peroxiredoxin 1)
- PNN (pinin, desmosome associated protein)
- PPA1 (inorganic pyrophosphatase 1)
- SF3B1 (splicing factor 3b subunit 1)
- BIRC2 (baculoviral IAP repeat containing 2)
- YWHAE (tyrosine 3-monooxygenase/tryptophan 5-monooxygenase activation protein epsilon)
- ACTN4 (actinin alpha 4)
- EIF4G2 (eukaryotic translation initiation factor 4 gamma 2)
- APLP2 (amyloid beta precursor like protein 2)
- FTL (ferritin light chain)
- UBE2E1 (ubiquitin conjugating enzyme E2 E1)
- ACTG1 (actin gamma 1)
- RPL13A (ribosomal protein L13a)
- SLC38A2 (solute carrier family 38 member 2)
- NAP1L1 (nucleosome assembly protein 1 like 1)
- GNAS (GNAS complex locus)
- ACTB (actin beta)
- BTF3 (basic transcription factor 3)
- TUBA1B (tubulin alpha 1b)
- MT1HL1 (metallothionein 1H like 1)
- DSTN (destrin, actin depolymerizing factor)
- S100A6 (S100 calcium binding protein A6)
- RPS23 (ribosomal protein S23)
- METTL5 (methyltransferase 5, N6-adenosine)
- PALM2AKAP2 (PALM2 and AKAP2 fusion)
- RAB1A (RAB1A, member RAS oncogene family)
- MRLC2
- RPL26 (ribosomal protein L26)
- RPS3A (ribosomal protein S3A)
- TFRC (transferrin receptor)
- CCL2 (C-C motif chemokine ligand 2)
- PPIA (peptidylprolyl isomerase A)
- SET (SET nuclear proto-oncogene)
- PFN1 (profilin 1)
- DUSP6 (dual specificity phosphatase 6)
- RPS17 (ribosomal protein S17)
- DYNC1I2 (dynein cytoplasmic 1 intermediate chain 2)
- MPRIP (myosin phosphatase Rho interacting protein)
- PABPC1 (poly(A) binding protein cytoplasmic 1)
- RPL4 (ribosomal protein L4)
- RPL21P16 (ribosomal protein L21 pseudogene 16)
- TPT1 (tumor protein, translationally-controlled 1)
- KLF6 (KLF transcription factor 6)
- ID1 (inhibitor of DNA binding 1)
- EEF1A1 (eukaryotic translation elongation factor 1 alpha 1)
- PRSS23 (serine protease 23)
- RPL7 (ribosomal protein L7)
- RPL38 (ribosomal protein L38)

Down-regulated or lower (60):
- ACTB (actin beta)
- ANXA6 (annexin A6)
- AP2S1 (adaptor related protein complex 2 subunit sigma 1)
- ARF4 (ARF GTPase 4)
- ATP5F1B (ATP synthase F1 subunit beta)
- BHLHE40 (basic helix-loop-helix family member e40)
- CAPG (capping actin protein, gelsolin like)
- CCN1 (cellular communication network factor 1)
- CST3 (cystatin C)
- DIPK1A (divergent protein kinase domain 1A)
- EEF1A1 (eukaryotic translation elongation factor 1 alpha 1)
- EEF2 (eukaryotic translation elongation factor 2)
- EIF6 (eukaryotic translation initiation factor 6)
- ENO1 (enolase 1)
- FOLR1 (folate receptor alpha)
- GADD45B (growth arrest and DNA damage inducible beta)
- GAPDH (glyceraldehyde-3-phosphate dehydrogenase)
- GORASP2 (golgi reassembly stacking protein 2)
- HLA-A (major histocompatibility complex, class I, A)
- HNRNPC (heterogeneous nuclear ribonucleoprotein C)
- HSP90AB1 (heat shock protein 90 alpha family class B member 1)
- KLF10 (KLF transcription factor 10)
- LOC388344
- LOC728026
- MRPL49 (mitochondrial ribosomal protein L49)
- MT1X (metallothionein 1X)
- NACA (nascent polypeptide associated complex subunit alpha)
- NDUFB8 (NADH:ubiquinone oxidoreductase subunit B8)
- OTUB2 (OTU deubiquitinase, ubiquitin aldehyde binding 2)
- PCBP2 (poly(rC) binding protein 2)
- PDIA6 (protein disulfide isomerase family A member 6)
- PHB1 (prohibitin 1)
- RACK1 (receptor for activated C kinase 1)
- RDH11 (retinol dehydrogenase 11)
- RPL18 (ribosomal protein L18)
- RPL18AP3 (ribosomal protein L18a pseudogene 3)
- RPL23A (ribosomal protein L23a)
- RPL3 (ribosomal protein L3)
- RPL31 (ribosomal protein L31)
- RPL32 (ribosomal protein L32)
- RPL35A (ribosomal protein L35a)
- RPL7A (ribosomal protein L7a)
- RPL8 (ribosomal protein L8)
- RPLP0-LIKE
- RPS10 (ribosomal protein S10)
- RPS16 (ribosomal protein S16)
- RPS19 (ribosomal protein S19)
- SDC1 (syndecan 1)
- SERF2 (small EDRK-rich factor 2)
- SNAI2 (snail family transcriptional repressor 2)
- SNRPB (small nuclear ribonucleoprotein polypeptides B and B1)
- SOX9 (SRY-box transcription factor 9)
- TMA7 (translation machinery associated 7 homolog)
- TMBIM6 (transmembrane BAX inhibitor motif containing 6)
- TNFRSF12A (TNF receptor superfamily member 12A)
- TPI1 (triosephosphate isomerase 1)
- TUBA1B (tubulin alpha 1b)
- TUBB (tubulin beta class I)
- UBE2S (ubiquitin conjugating enzyme E2 S)
- WDR1 (WD repeat domain 1)
